Organism: Homo sapiens
Source: Harmonizome dataset Tahoe Therapeutics Tahoe 100M Perturbation Atlas
Set type: drug perturbation
Association: gene-drug perturbation associations by differential expression of gene following drug perturbation
Measurement: gene expression by RNA-seq

Increased expression (100):
SRP54, ZNF292, HSP90AA1, PPP1R12A, FNDC3B, ZFAND3, TRIO, NCKAP1, MTF2, PDGFC, KMT2C, CSDE1, MYO10, HDAC9, STRN3, SREK1, GPBP1, ADGRV1, WDR43, EIF5AL1, ITGAV, HP1BP3, HSP90AB1, ADGRL3, XPO1,
MON2, SHROOM3, ELF2, PGAP1, SEMA3E, SIK3, ANK2, PCBP2, ZNF608, RANBP9, DNAJC1, CARD16, TENM2, HNRNPH3, PRKDC, DNAJC10, NTM, KDM6A, RAB7A, VMP1, ZNF207, IPO7, UBA6, PAWR, RPL5,
ZEB2, BRWD3, PAIP1, PHF21A, ANXA1, SOX5, RPL21, QKI, CHD1, RPS2, SCN9A, GPC3, CHD7, NFAT5, CYP51A1, MIER1, PPP3CA, DIAPH3, ARB2A, CITED2, PTPN12, YAP1, ISG15, MYH10, RPS7,
PLPP1, HELZ, BCAS3, MACF1, PRRC2C, BIRC6, METAP2, BTAF1, MED13L, PCDH18, LRPPRC, RAPGEF2, SFMBT1, PNISR, DPM1, NCAM2, UACA, NBAS, FAM168A, WWC2, PRP4K, SEC23A, SINHCAF, RNF13, MAPK8

Decreased expression (100):
HSPA5 GAPDH ACTG1 PTMA RPL35A HSP90B1 MARCKS RPS16 MDK COL3A1 RBMS3 PCDH9 NUCKS1 PCLO TMSB10 TMSB4X RPL34 S100A10 TPT1 RPS8 EIF1 EMP1 GNAS AHNAK RSL1D1
MYL12B RPS6 IRF2BP2 ATP5F1B RPS21 THBS1 LOC102724023 RPLP1 RPS24 CDH6 RPS15 FOXP2 COL11A1 PPDPF RPL31 COL1A2 DNAJA1 GNB1 ACTN4 RPL11 RPL37 HSPB1 CAVIN1 MAP1LC3B MKI67
SMCHD1 FBXO27 YWHAZ RALY ITGB1 MAP4 POLR2A YWHAB WASF2 HNRNPU RPL8 RPS10 UBB ASAP1 H1-0 SLC38A1 RAB31 RPS23 DEK HNRNPA2B1 CDK12 POU3F2 RPL38 SFRP4 PARK7
FGF13 NF1 ARF1 FBL KANK2 UBC DDX5 RPL27A PTGES3 PAFAH1B1 SMURF2 DLG1 RAB10 RERE CTNNA2 MEIS2 GALNTL6 ZNF217 NAP1L4 ATP1B3 VCL RPL32 RLF NEBL DYNC1H1

Gene set: Tetracycline (hydrochloride)_NCI-H661
Tetracycline (hydrochloride) perturbation in NCI-H661 cell line (Tahoe Therapeutics)
